Belumosudil (mesylate)_SW480
Homo sapiens, Harmonizome dataset Tahoe Therapeutics Tahoe 100M Perturbation Atlas

Belumosudil (mesylate) perturbation in SW480 cell line (Tahoe Therapeutics)

Set type: drug perturbation
Association: gene-drug perturbation associations by differential expression of gene following drug perturbation
Measurement: gene expression by RNA-seq

Increased expression (100):
SYT1, TNS3, LMO7, DST, RPL4, ITPR2, ATXN1, ROBO2, INTS6, PCLO, MBNL2, NFAT5, ROBO1, PTPN14, SVIL, UBC, HIVEP2, MAN1A1, WNK1, SMAD3, NPM1, KIZ, ANO6, EEF1A1, IGF2BP2,
TTC3, SERINC5, MYCBP2, YAP1, ARHGEF12, TRIO, GOLGB1, CEMIP2, AHNAK, HDAC4, ARL15, TGFBR2, SLC2A1, UTRN, AFF1, KDM4C, PDLIM5, RFX3, RERE, EXOC4, DNAJC3, PEAK1, RPS6KA3, SAMD4A, LRBA,
ZEB1, DSPP, HERC4, MAGI3, SEMA3A, FNIP1, VPS13C, ZNF638, HELZ, ASAP1, SPTAN1, GBE1, UBN2, H1-0, USP9X, BMP5, LPP, MBD5, OGA, KLF12, TBC1D8, WWOX, KDM6A, PIBF1, FMNL2,
PRKCA, USP47, MCC, RAPGEF2, SBF2, STK38L, PHF21A, ARHGAP42, CNOT1, CHD9, RNF43, FTO, LRP6, RIMBP2, SPTBN1, ETNK1, PPP6R3, MACC1, RUNX1, DCBLD2, DYNC1H1, NEBL, TOX3, NBAS, SIK3

Decreased expression (100):
- PTMA (prothymosin alpha)
- TMSB10 (thymosin beta 10)
- RPL35A (ribosomal protein L35a)
- TPT1 (tumor protein, translationally-controlled 1)
- HSP90AA1 (heat shock protein 90 alpha family class A member 1)
- GAPDH (glyceraldehyde-3-phosphate dehydrogenase)
- KRT18 (keratin 18)
- CCND1 (cyclin D1)
- ACTG1 (actin gamma 1)
- RPL23 (ribosomal protein L23)
- RPS24 (ribosomal protein S24)
- RPS6 (ribosomal protein S6)
- KRT8 (keratin 8)
- RPS19 (ribosomal protein S19)
- VIM (vimentin)
- RPLP1 (ribosomal protein lateral stalk subunit P1)
- HMGA1 (high mobility group AT-hook 1)
- RPL26 (ribosomal protein L26)
- RPS21 (ribosomal protein S21)
- SDK1 (sidekick cell adhesion molecule 1)
- HSPD1 (heat shock protein family D (Hsp60) member 1)
- RBP1 (retinol binding protein 1)
- RPL11 (ribosomal protein L11)
- ACTN4 (actinin alpha 4)
- CBX3 (chromobox 3)
- FTL (ferritin light chain)
- YWHAB (tyrosine 3-monooxygenase/tryptophan 5-monooxygenase activation protein beta)
- RPL36A (ribosomal protein L36a)
- PABPC1 (poly(A) binding protein cytoplasmic 1)
- MT2A (metallothionein 2A)
- RPLP2 (ribosomal protein lateral stalk subunit P2)
- KPNB1 (karyopherin subunit beta 1)
- RPL9 (ribosomal protein L9)
- NUCKS1 (nuclear casein kinase and cyclin dependent kinase substrate 1)
- RPS13 (ribosomal protein S13)
- RPL31 (ribosomal protein L31)
- RPLP0 (ribosomal protein lateral stalk subunit P0)
- HNRNPA2B1 (heterogeneous nuclear ribonucleoprotein A2/B1)
- PFN1 (profilin 1)
- TUBA1B (tubulin alpha 1b)
- RPL34 (ribosomal protein L34)
- SERPINE1 (serpin family E member 1)
- RPL12 (ribosomal protein L12)
- TMSB4X (thymosin beta 4 X-linked)
- LOC102724023 (glutamine amidotransferase class 1 domain containing 3B)
- RPS3 (ribosomal protein S3)
- TPI1 (triosephosphate isomerase 1)
- RPL27A (ribosomal protein L27a)
- RPS14 (ribosomal protein S14)
- TOP2A (DNA topoisomerase II alpha)
- CTNNB1 (catenin beta 1)
- RPL37A (ribosomal protein L37a)
- MKI67 (marker of proliferation Ki-67)
- HMGB1 (high mobility group box 1)
- RPS5 (ribosomal protein S5)
- RPL19 (ribosomal protein L19)
- LDHA (lactate dehydrogenase A)
- S100A10 (S100 calcium binding protein A10)
- RPS27A (ribosomal protein S27a)
- RPL7A (ribosomal protein L7a)
- DEK (DEK proto-oncogene)
- EGR1 (early growth response 1)
- RPS25 (ribosomal protein S25)
- RPS8 (ribosomal protein S8)
- S100A6 (S100 calcium binding protein A6)
- EIF4A1 (eukaryotic translation initiation factor 4A1)
- MYL12B (myosin light chain 12B)
- S100A9 (S100 calcium binding protein A9)
- NAP1L1 (nucleosome assembly protein 1 like 1)
- CALM2 (calmodulin 2)
- TUBB4B (tubulin beta 4B class IVb)
- KRT19 (keratin 19)
- POTEF (POTE ankyrin domain family member F)
- RPL5 (ribosomal protein L5)
- HNRNPU (heterogeneous nuclear ribonucleoprotein U)
- RPL35 (ribosomal protein L35)
- SLC25A5 (solute carrier family 25 member 5)
- RPL37 (ribosomal protein L37)
- AKAP12 (A-kinase anchoring protein 12)
- ZFP36L1 (ZFP36 like 1 zinc finger CCCH-type)
- ITGA6 (integrin subunit alpha 6)
- CCT6A (chaperonin containing TCP1 subunit 6A)
- RPS11 (ribosomal protein S11)
- PGK1 (phosphoglycerate kinase 1)
- EIF1 (eukaryotic translation initiation factor 1)
- GNAS (GNAS complex locus)
- CHCHD2 (coiled-coil-helix-coiled-coil-helix domain containing 2)
- ANLN (anillin, actin binding protein)
- TPM4 (tropomyosin 4)
- RPS4X (ribosomal protein S4 X-linked)
- LMNA (lamin A/C)
- PDGFA (platelet derived growth factor subunit A)
- RPL38 (ribosomal protein L38)
- EIF5B (eukaryotic translation initiation factor 5B)
- SMC4 (structural maintenance of chromosomes 4)
- RPS16 (ribosomal protein S16)
- SLC1A5 (solute carrier family 1 member 5)
- DDX5 (DEAD-box helicase 5)
- TUBB (tubulin beta class I)
- NOP56 (NOP56 ribonucleoprotein)
